# Rifaximin_A-427

Organism: Homo sapiens
Source: Harmonizome dataset Tahoe Therapeutics Tahoe 100M Perturbation Atlas
Set type: drug perturbation
Association: gene-drug perturbation associations by differential expression of gene following drug perturbation
Measurement: gene expression by RNA-seq

Rifaximin perturbation in A-427 cell line (Tahoe Therapeutics)

Increased expression (100):
HNRNPA2B1 VIM PDE4D ITGB1 SLC2A3 CUBN HSP90AA1 YBX3 TAS2R14 RPL7 HSP90AB1 EIF4A2 MDM2 ZBTB20 PTMA TPR KIF5B DCBLD2 ATP11A SPATS2 CSNK1A1 MKI67 CALM2 HNRNPU EHBP1
AREG CEP192 AHNAK RERE OGA KDM3A CXADR EPHA6 CELF2 CTNNA1 EIF4G1 AP3B1 CHD1 NPM1 KTN1 SERINC1 DNAJC5 EIF3A ZNF292 PTGES3 BCAS3 NOP58 EDARADD WWOX MED13L
TRA2B PPP2R2A YES1 EIF4B XPOT TAF15 PUM2 PJA2 USP1 PDK4 PIK3CA PGK1 KIAA1328 AGAP1 CAMTA1 FER HERC4 EGLN1 G3BP1 ANXA2 CAMKMT KPNA4 GABARAPL1 PA2G4 RBM39
GCG POU2F1 EXOC6B SINHCAF RRM2 EEF1G KRR1 CEP95 USP53 PRRC2C RAD21 SBNO1 IGF2BP1 CLNS1A TEAD1 YEATS2 SMYD3 PSMD2 PNISR XRN1 ST3GAL3 GPBP1L1 SNRNP200 SEC31A STAT1

Decreased expression (100):
- GAPDH (glyceraldehyde-3-phosphate dehydrogenase)
- TMSB10 (thymosin beta 10)
- SCD (stearoyl-CoA desaturase)
- POTEF (POTE ankyrin domain family member F)
- PFN1 (profilin 1)
- HMGA1 (high mobility group AT-hook 1)
- SEMA3A (semaphorin 3A)
- PHLDA1 (pleckstrin homology like domain family A member 1)
- FTL (ferritin light chain)
- EGR1 (early growth response 1)
- CCN2 (cellular communication network factor 2)
- SMURF2 (SMAD specific E3 ubiquitin protein ligase 2)
- PCDH7 (protocadherin 7)
- ERO1A (endoplasmic reticulum oxidoreductase 1 alpha)
- RPS2 (ribosomal protein S2)
- SERPINB2 (serpin family B member 2)
- RPS6 (ribosomal protein S6)
- CCNL1 (cyclin L1)
- CLDN1 (claudin 1)
- SLC38A2 (solute carrier family 38 member 2)
- DIP2B (DIP2 acetate--CoA ligase B (putative))
- ACTG1 (actin gamma 1)
- UAP1 (UDP-N-acetylglucosamine pyrophosphorylase 1)
- PDIA6 (protein disulfide isomerase family A member 6)
- GNB1 (G protein subunit beta 1)
- HSPB1 (heat shock protein family B (small) member 1)
- RASAL2 (RAS protein activator like 2)
- TUBA1B (tubulin alpha 1b)
- PTMS (parathymosin)
- RPL37 (ribosomal protein L37)
- CLTC (clathrin heavy chain)
- GNAS (GNAS complex locus)
- JMJD1C (jumonji domain containing 1C)
- NHSL1 (NHS like 1)
- ITGBL1 (integrin subunit beta like 1)
- OLR1 (oxidized low density lipoprotein receptor 1)
- EEF2 (eukaryotic translation elongation factor 2)
- RPS19 (ribosomal protein S19)
- NABP1 (nucleic acid binding protein 1)
- P4HB (prolyl 4-hydroxylase subunit beta)
- UBE2E2 (ubiquitin conjugating enzyme E2 E2)
- IPO7 (importin 7)
- KIF2A (kinesin family member 2A)
- ARL15 (ARF like GTPase 15)
- HMGA2 (high mobility group AT-hook 2)
- C6orf62 (chromosome 6 open reading frame 62)
- CNRIP1 (cannabinoid receptor interacting protein 1)
- ATP2A2 (ATPase sarcoplasmic/endoplasmic reticulum Ca2+ transporting 2)
- CREBBP (CREB binding lysine acetyltransferase)
- TPI1 (triosephosphate isomerase 1)
- ATP5F1B (ATP synthase F1 subunit beta)
- RPS11 (ribosomal protein S11)
- NLGN1 (neuroligin 1)
- MYADM (myeloid associated differentiation marker)
- SUZ12 (SUZ12 polycomb repressive complex 2 subunit)
- ENO1 (enolase 1)
- CSMD3 (CUB and Sushi multiple domains 3)
- ZNF804A (zinc finger protein 804A)
- TAPBP (TAP binding protein)
- ANKRD17 (ankyrin repeat domain 17)
- BMPR1B (bone morphogenetic protein receptor type 1B)
- PDIA3 (protein disulfide isomerase family A member 3)
- RTN3 (reticulon 3)
- S100A11 (S100 calcium binding protein A11)
- RPS14 (ribosomal protein S14)
- DLC1 (DLC1 Rho GTPase activating protein)
- ZNF207 (zinc finger protein 207)
- PRKCE (protein kinase C epsilon)
- SRRM2 (serine/arginine repetitive matrix 2)
- ATN1 (atrophin 1)
- VMP1 (vacuole membrane protein 1)
- SHTN1 (shootin 1)
- EIF2S3 (eukaryotic translation initiation factor 2 subunit gamma)
- NCKAP1 (NCK associated protein 1)
- LMO7 (LIM domain 7)
- PAPOLA (poly(A) polymerase alpha)
- ENAH (ENAH actin regulator)
- PFN2 (profilin 2)
- ACLY (ATP citrate lyase)
- TNPO3 (transportin 3)
- RPS3 (ribosomal protein S3)
- FASN (fatty acid synthase)
- CUX1 (cut like homeobox 1)
- MRPL19 (mitochondrial ribosomal protein L19)
- MAP4 (microtubule associated protein 4)
- TANC2 (tetratricopeptide repeat, ankyrin repeat and coiled-coil containing 2)
- TRAF3 (TNF receptor associated factor 3)
- GLG1 (golgi glycoprotein 1)
- IGF2 (insulin like growth factor 2)
- SLC25A39 (solute carrier family 25 member 39)
- BRAF (B-Raf proto-oncogene, serine/threonine kinase)
- IMMP2L (inner mitochondrial membrane peptidase subunit 2)
- ERBB4 (erb-b2 receptor tyrosine kinase 4)
- TCF12 (transcription factor 12)
- ARID1B (AT-rich interaction domain 1B)
- SHC1 (SHC adaptor protein 1)
- RNF13 (ring finger protein 13)
- LOC102724023 (glutamine amidotransferase class 1 domain containing 3B)
- BAZ2A (bromodomain adjacent to zinc finger domain 2A)
- RPL34 (ribosomal protein L34)
